Differential Epcam Lifr Deficiency GSE119694 1
Mus musculus, Enrichr library RNAseq Automatic GEO Signatures Mouse

Study: GSE119694
Set type: genes differentially expressed between conditions of a GEO RNA-seq study

Up-regulated or higher (250):
5031439G07Rik, 9930111J21Rik1, 9930111J21Rik2, AB124611, Abca1, Acp2, Adam15, Adcy9, Adora2b, AI467606, Akap7, Aoah, Apobec1, Arap1, Arhgap45, Arhgdib, Arid3a, Arsg, Atp1b3, B2m, B3galnt1, B4galt5, Batf, BC005537, BC064078,
Cacna1a, Calhm2, Capzb, Cbr2, Ccdc69, Ccl4, Ccl6, Ccl8, Ccl9, Ccr2, Ccr5, Cd300lg, Cd37, Cd53, Cdk20, Cdkn2d, Cerk, Cgas, Clta, Cotl1, Csk, Ctdsp1, Ctsa, Ctsb, Ctsz,
Cxcl10, Cysltr1, Dab2, Daglb, Dbnl, Ddx60, Dennd1a, Dennd4b, Dnajc13, Dnase2a, Dock2, Dse, Ednrb, Efhd2, Ehd4, Elmo2, Emilin2, Emp3, Epb41l1, Erap1, Espl1, Evi2a, Fam78a, Fcrl2, Fermt3,
Ferry3, Fkbp15, Fli1, Fyb1, Gab1, Galk2, Gas7, Gfi1b, Gm14326, Gmfg, Gnpda1, Gpr146, Gpr160, Gpr34, Gpx1, Grn, Gvin1, Gvin4, Gypc, H2-M3, Hacd4, Hdac5, Hexa, Hk3, Hmox2,
Idua, Ifi203, Ifih1, Ikzf1, Inpp4a, Inpp5d, Iqsec2, Irf8, Itgam, Itm2b, Itpkb, Kcnab2, Kcnk13, Mpp1, Lamp1, Lamp2, Laptm5, Lgmn, Lmo2, Lyl1, Lyz1, Lyz2, Man1a, Man2a2, Man2b2,
Map3k11, Max, Mcm3, Mcub, Mef2c, Metrnl, Mfhas1, Mknk1, Ms4a6c, Ms4a7, Psap, Myo1f, Naa60, Ncoa3, Ncoa7, Ndst2, Nfic, Nhsl2, Nr3c1, Nsf, Nxpe5, Osbpl8, Parp12, Pde2a, Pid1,
Pik3ap1, Pik3cd, Pik3r5, Pirb, Pkn1, Plcg2, Plcl2, Pltp, Pou2f2, Ppm1h, Ppp1r12c, Prune2, Psmb10, Psmb8, Pstpip1, Ptafr, Tep1, Ptpa, Ptpro, Pycard, Rab11fip5, Rab1a, Rab3il1, Rab7b, Rab8b,
Rap1a, Rap1b, Rasgrp2, Rbpj, Rcn3, Reps2, Retsat, Rilpl2, Rassf4, Ripor2, Rnf141, Rps7, Samhd1, Sash3, Sdc3, Sdcbp, Selenop, Serp1, Serpinb8, Sgk3, Sh3kbp1, Slc16a6, Slc16a7, Gda, Slc28a2,
Slc30a1, Slc36a1, Slc71a2, Slc7a8, Slc9a9, Slfn5, Slfn8, Smcr8, Snx2, Snx8, Sp100, Sp110, Srgap2, St6galnac4, St8sia1, St8sia4, Stab1, Stard8, Stat5b, Steap3, Stom, Syk, Tbc1d13, Tbc1d9b, Tbxas1,
Tet3, Ticam2, Tln1, Tlr1, Tm6sf1, Tmcc1, Tmem106a, Tmem141, Tmem154, Tnfsf12, Tnfsfm13, Tor3a, Tpp1, Uba7, Unc93b1, Vav3, Vsir, Was, Washc4, Wdfy2, Wfdc17, Yif1b, Zfp971, Zhx1, Znfx1

Down-regulated or lower (250):
Scd2 Mboat2 Shroom3 Gcnt3 Plekhh1 Wwtr1 Osbpl5 Ddr1 Slc39a4 Ctse Mfge8 Mapk15 Kcnq1 Lsr Etl4 Slc4a3 Arhgap44 Gm10330 Rbp1 Mlph Sox4 Dzip1l Ctxn1 Arhgef17 Acsm3
Ptk7 Cldn2 Pkp2 Ctnna1 Cyth2 Rin1 Cdcp1 Yap1 Gabbr1 Mpzl2 Glis3 Crip2 Pafah1b3 Slc9a5 Zfp185 Porcn Map6 Lzts2 Trip6 Mprip Shc2 Fam171a2 Aqp1 Rras Krt18
Rbfox2 Itga7 Fstl3 Plekhn1 Sowahb Ccnd1 F11r Dmwd Pacsin3 Shroom1 Gfra1 Plpp2 Chmp4c Sh3bgrl2 Kdelr3 Dbn1 Zfp57 Pbx1 Galnt15 Abca5 Cep170b Plce1 Eps8l1 Avil Fam135a
Farp1 Dsp Blcap Dhh Pip5k1a Efna5 Tmprss11e Armc10 Hip1r Epcam Trip10 Akr1b8 Ppp2cb Npdc1 Tusc3 Zdhhc15 Wfdc1 Rflnb Dlg3 Gm7862 Patj Cnot12 Golm1 Pfdn1 Otud7b
Etv4 Serinc2 Krt7 Zfp618 Ppm1l Jup Xrcc5 Arhgap42 Msln P3h4 Ift43 Vill Spats2l Als2cl S100a16 Atxn10 Ccdc141 Pamr1 Arhgef5 Zfp266 Uba3 Cd24a Nhsl3 Rtkn Tmprss4
Creb3l4 Fgfr4 Tspan2 Nkain1 Tspan15 Unc13b Ywhaq Mex3a Kdm5b Efnb2 Ociad2 Tjp2 Fah Slc9a2 Esyt3 Gata5 Sh3rf1 Traf4 Cdkn2a Cd82 Steap2 GM9747 Sgsm1 Auts2 Ankrd28
Camk2n1 Il34 Dnaja4 Fam171a1 Klc3 Tsc22d1 Myo6 Efna1 Cyp4f18 Kctd10 Foxc1 Wnt7a Ccdc68 Tmem200a Cystm1 Ttc9 Adgrg2 Rbpms Zfp239 Ephb4 Pcdh1 Spred3 Clcn2 Tmem98 Cx3cl1
S100a6 Hes1 Cadm4 Cnn3 Cd151 Arhgef28 Arhgef19 Atp9a Gpc4 Gabre Ccdc120 Plp2 Dusp4 Ehf Xkr6 Pls3 Ptpn13 Inf2 Tmtc4 Cdc42ep5 Tnfrsf12a Clcf1 Wdr6 Lrfn4 Sox9
Foxp4 Cwh43 Clu Map4k3 Glis2 Amotl1 Onecut2 Nipsnap1 Samd10 Cldn12 Kif3c Ism1 Usp43 Ccn2 Cttn Samd5 Evpl Fnbp1l Nfib P4ha2 Cdc42bpa Dcbld2 Neo1 Nbl1 Spdef
Nol4l Mpzl1 Slc45a3 Tubb4a Bace1 Htr1d Pir Igsf5 Ip6k2 Prrx2 Bmpr1a Rgs17 Pcdh7 Fjx1 Vcl 2200002D01Rik Parva Cavin1 Dlg5 Stx1a Plekha7 Cxxc5 Zcchc14 Limk2 Tnk2
